Set: Tuberous Exhibit Attenuated Delayed GSE111584 1
Species: Homo sapiens
Database: Enrichr library RNAseq Automatic GEO Signatures Human
Study: GSE111584
Set type: genes differentially expressed between conditions of a GEO RNA-seq study

Up-regulated or higher (250):
HOXD3, PARM1, HOXD9, GSTT2, TRIP10, PTK2B, PRCD, PKP2, KCNJ3, RIPOR3, JCAD, RBM47, ID2, GALNT12, DECR1, RSRP1, HOXA4, CTD-2105E13.6, PID1, SMARCA2, ADAMTS9, HOXA9, ANXA8L1, CYB5R2, RAMP2,
CPNE5, HOXB9, RAB23, TBC1D3C, MATN2, FZD4, HOXD11, KLHL31, NIPAL3, PPP1R3B, COX6B2, HOXC4, WFDC10B, FBXO2, DSG4, CDH1, CLU, RPS18, PCDH10, RFLNA, BAG2, LURAP1L, STXBP2, ABCA8, MGP,
ZDHHC4, COL15A1, FOXF1, CXCL14, CRYAB, DSG3, LLGL2, HSPA8P4, ABLIM3, TENT5C, HOXB6, TSHZ1, PLSCR4, OBSCN, DSC3, TMEM98, ASH2L, ZNF676, MBL1P, EDIL3, SERPINE3, TPM3P6, PRR5, CES4A, SLC4A3,
ZNF208, RP11-371A22.1, HOXD4, CARMIL1, TSPYL2, KIF26A, ZNF395, LOXL4, GCNT2, MAP3K1, NEK5, CTAGE3P, EIF4EBP1, TBX5, EFNA1, H6PD, CPA1, BDKRB2, SSH3, CDH3, DOC2B, HOXC9, COL8A2, GCA, TNNT1,
PHYHD1, ARID5B, TBC1D3K, EEF1B2, COL6A6, CCL26, GATA6, RPL21P133, GCNT1, KCTD8, ADAM33, NSG1, VEGFA, PITX1, SIPA1L1, SERPINA3, ETS2, INHA, HOXB5, MFGE8, RHOU, HOXC6, HOXC10, PLA2G12A, KCNK6,
CRISPLD2, PTGR3, GAS7, RP11-327P2.7, LRRC75A, HNRNPA1P33, CAST, SLC47A1, COBLL1, LRFN1, NPTXR, MMP28, RGS11, OLR1, ATP7B, EZR, GATA5, AP1G2, ALOX15, PTPRH, CDHR4, SACK1H, ZFPM2, ASPHD1, TPST1,
STARD5, AQP1, HOXD8, BCO2, SMTNL2, GJB2, KCNK1, PTMAP2, ENPP1, PPARA, REC8, CAMK2N1, PTP4A3, SH3TC1, ECHDC2, SLC40A1, BCAM, PWP2, TRAPPC2L, DMKN, HPSE2, TMEM37, DRD1, DPY19L2P5, FMR1,
CBS, HOXC8, PNRC1, LEPROTL1, GDF6, ASNSP1, CYGB, TIMM8AP1, SPON1, SCTR, GALNT6, AKR1B10, NHERF1, CRYZ, ST3GAL1, CUX1, NT5C1A, GATD3, IRF9, ETFB, TMEM59, HOXB8, CHRM2, ANXA8, NHSL3,
DSC2, DPY19L2P3, HOXD10, EPAS1, TPK1, GALNT14, CDK18, ADRB3, PLP2, SPCS2P4, IL6ST, PYGM, NPNT, SNHG32, RPP25, CYP24A1, HSF4, DCN, TENT5A, HPCAL4, SPON2, ELFN2, COL9A3, RPS26, SLIT3,
SH3RF2, MYRF, RAD50, HOXA5, HAND2, WNT2, STRA6, PITX2, UAP1L1, CARNS1, PLA2G2A, HOXB7, AC009336.19, DSG1, KCNN2, KDR, TPT1, HOXC5, PDZRN3, HOXB4, DPP4, DSG2, RPS28P7, ITPR1, SARAF

Down-regulated or lower (250):
VAV3 FOXP2 IL17RD NBEAP1 DYNLL2 NMNAT2 MED12L RGS17 CTPS1 TRIB2 NUAK1 PPP4R4 APBA1 ANKRD34B ELAVL2 GPC4 STOML3 DACT2 KIAA0408 SFRP4 ZCCHC18 FYN NES RBM38 GOLGA6L10
CP CH507-9B2.5 TUBB2A ITGA7 ATP10A CDK5R1 PPARGC1A JAM3 CTNNA2 ADGRG1 FRMD4A MACIR RP11-724O16.1 PDE4D ST8SIA2 AIF1L SORBS2 CTD-2535L24.2 TMTC1 KIF1A PREX1 E2F7 CNTNAP2 PCBP4 DRC1
FOXD4L4 CACHD1 TENM2 RNF182 VSTM2L MAP1LC3C XXBAC-BPG32J3.22 FOXJ1 CYP7B1 GJC1 NECAB2 PMAIP1 PRDM1 NRXN3 AR GABRB3 CASZ1 NETO1 CYRIA ZFHX2 SV2C PI4KAP1 ARHGAP26 CRHBP ZNF736
FAM13C EN2 TUBB2B NDRG4 GALNT17 ASF1B CRIP2 C1orf198 LRATD1 KALRN ANKRD45 KLHL25 LRRC8B MAN2A2 PLXDC2 ABCD2 ZIC2 NRGN IGFN1 PEBP1 CDC6 MDGA1 CHRDL1 KCNB2 CACNA2D3
PIK3R3 LRRC8D LOC102724560 MMRN1 ZCCHC12 TNFRSF1B THBS1 IRS2 DNER EMB EGR1 GFRA1 TUBB3 ZIC3 MID1 BMERB1 LIMD2 FAM219A TCIM LARGE1 MMD FGF12 OPRK1 MTCL3 PITPNC1
CERS1 GDF10 DOCK4 STEAP1B MAP2 LRRC7 ODAD2 CORO7-PAM16 OSBPL6 ALPL GAL3ST3 REEP2 ST8SIA4 DIRAS2 F2R TMEM200C PCGF5 NR2F2 EBF1 DOCK10 TCEAL7 PTX3 JAG1 FAT3 TXLNB
CXCL3 TPPP3 TTC9 NRCAM PACC1 KLC1 SOX11 FGFBP3 GBX2 A2M LMX1B LPL NUAK2 PDE1C KIF3C AC096949.1 LIMD1 AGAP9 CCNJL N4BP3 OLFML2B KBTBD11 IGFBPL1 PKIB RASL11B
EPHA5 FAM234B ZNF385A STMN1 SPOCK1 CTD-3074O7.11 KITLG CH17-264B6.4 MYO6 NPTX1 MYEF2 WDFY2 IRX1 PLXNC1 TACC2 AFF3 ABLIM1 KREMEN1 TNN ZNF521 ADRA1B CACNG8 SEL1L3 SLC8A3 ADCY2
PRKG1 ZNF608 CPLX2 LHFPL6 AC136352.3 RBM24 ARL4C GOLGA8H LRRN1 TMEM132D TRAK1 PSD2 CXCL5 TPGS2 RP11-603B24.1 PDE3A CALCR PTPRE SPSB4 DCDC2 TMEFF1 BMP7 RCN2 ATCAY PELI1
ZIC5 NR4A3 IRAG1 LRP8 NR4A1 PPP1R14C MECOM CALHM5 SLC22A23 CCDC50 ETV1 PDZD4 CCDC181 SEMA3D HSD11B2 NOTCH3 VASH2 TRIM9 NR2F1 SYT11 AC007325.2 WNK2 PKD1P5 RAB39B EYA4
